Organism: Homo sapiens
Source: Harmonizome dataset NIBR DRUG-seq U2OS MoA Box Gene Expression Profiles
Set type: drug perturbation
Association: gene-drug perturbation associations by differential expression of gene following drug perturbation
Measurement: gene expression by RNA-seq

Increased expression (10):
PGP, TNNT1, MYL6, VAPA, CDC20, PCBP2, COPZ1, NDUFS5, POU4F3, NR4A3

Decreased expression (10):
PAFAH1B1, LRRC42, IKBIP, UACA, PDF, RPS12, MRPL52, VEZF1, TFDP1, DERPC

Set: BE-66-GV20_0.01uM
Dose=0.01uM, Pipamperone, 5-HT2 Antagonists;Dopamine D2 Antagonists targeting HTR1E, HTR1F (Novartis, 4830)
Link: https://pubchem.ncbi.nlm.nih.gov/compound/4830
